# High-Dimensional Effector Treg Correlates GSE128822 1

Organism: Homo sapiens
Source: Enrichr library RNAseq Automatic GEO Signatures Human
Set type: genes differentially expressed between conditions of a GEO RNA-seq study

Up-regulated or higher (250):
ELMO1, AC007325.4, MBNL3, DHRS3, KLF12, ALOX5AP, IFITM1, CASTOR1, RASA1, TMEM71, S1PR1, GZMA, ZNF606, CA5B, CAV1, OXR1, TOP1MT, TIMP4, TGFBR2, GLB1L2, STOM, ADAM22, TNFAIP8, TCF7, GSAP,
CAMK1D, CHRNA1, MAP2K6, SNTB1, RUNX2, BRD10, KLF2, CD200, CD226, GIMAP5, TRPA1, AKAP7, ITGA2, CIBAR1, EMB, FOXN2, ALPK1, RP11-763B22.3, WWC3, UBXN11, GNG4, GLUL, MBP, PER1, LMO4,
MSC, PCNX2, TCEA3, ATF6B, CCL4L2, PDE3B, CHD7, BCAT1, SMAD7, MRC1, CXCR4, EOMES, FASLG, ADA2, FOSB, ELMOD1, TRGC2, TARS3, GIMAP7, BCL2L11, GPA33, RP11-727F15.14, ST6GALNAC3, F2R, LRRC8D,
CYSLTR1, TC2N, IL21, CSGALNACT1, PARP8, KIAA1958, PLAC8, ZNF449, MPZL1, SMURF2, CATSPERB, LRRC8C, ARL3, AOAH, KLF7, AHI1, RETREG1, ENOX1, HVCN1, CLU, TNFSF8, FOXP1, PDE7B, H1-0, CCL3L3,
CCL3, SPTBN5, PLEKHA1, LPAR6, TNK2, FKBP5, GRB10, CRTAM, RP11-108M9.5, SERINC5, RDH10, PRR5L, ARHGEF3, FXYD7, PTPN13, TXK, CRYBG1, IGFBP4, CEP112, FHL1, KIF5C, ATP10A, PALM2AKAP2, CEACAM4, ADAMTS17,
EVL, ACSL6, PRSS23, CD40LG, SPON1, APBA2, LYPD3, TSHZ2, TCTN1, TRAT1, SYNE1, GPR171, GLB1L3, SLC22A17, AFF3, VSIG1, FGF2, ITPR1, MYB, RP11-632K20.7, PTGER2, AXIN2, SPRY1, ZEB2, IGFL2,
NMRK1, PHF12, GIMAP4, SH3BP5, IRAG2, CLIC5, ATL1, SLC40A1, ANXA1, BACH2, ABCC2, CTB-133G6.1, WDR54, CXCL13, RGS18, ZNF365, IRS2, FAM13A, ZNF680, QTMAN, ZNF506, IQCN, ETV1, ZNF75D, CD8B,
PALLD, NFIA, C1orf162, ANK3, ARMH1, SMARCD3, WDR86, TGIF1, TSPAN2, IQGAP2, ARSG, CCL5, SERPINB6, ZNF354B, HSBP1L1, SMIM43, FGFR1, ING5, GPR18, CH17-472G23.4, ACE, ARMC12, MGAT4A, TMEM123, TYW2,
SCML4, DTHD1, NR3C1, LHFPL6, NUCB2, TBC1D2B, KCNA3, PTGER4, MAL, PROSER3, FGF9, RASGRP2, PDE4B, ABLIM1, SIAH2, CTAGE15, P4HA2, PM20D2, NELL2, CCL4, CAMK4, CPNE8, EVI2B, MPP7, NEO1,
SMARCA2, ARHGAP21, ANKZF1, RESF1, PLXDC1, CITED2, PHEX, ST8SIA1, HIPK2, MID2, GKAP1, TBXAS1, PTPN4, SERP2, GOLGA7B, RCBTB2, WASH5P, RNF144A, DRC2, EPHA4, KLHL32, TLR5, IL13, SLC16A6, RP11-705C15.2

Down-regulated or lower (250):
ACOT9, ACOX3, ACTG2, ADPRH, ADRM1, AKIP1, ALDH1B1, ALPK2, AP1S2, APOBEC3C, ARG2, ASB2, ATP5F1A, ATP8A2, BAG2, BATF, BEX3, BIRC5, BTNL9, C19orf38, CALM3, CARD16, CAVIN3, CCDC32, CCL22,
CCR8, CCRL2, CCT3, CD177, CD40, CD59, CD79A, CD79B, CD80, CDC45, CDCA7L, CDKN2A, CDKN3, CENPW, CEP55, CGA, CHAC2, CISD1, CISD2, CLEC7A, COX5A, CRADD, CSTF2, CTLA4, CTNNAL1,
CTSC, CUL9, CX3CR1, DCPS, DCTPP1, DDIAS, DECR1, DESI1, DGCR5, DIRAS3, DLD, DNPH1, DYNC1I2, EBI3, EBNA1BP2, ECI2, EDNRB, ENO1, EPHX2, EPOP, ERI1, EXOSC4, FAM135A, FAM78B, FEN1,
FHAD1, FLNB, FLVCR2, FXYD2, GADD45A, GALR2, GBP2, GCNT1, GGH, GINS2, GK, GLRX, GLRX3, GNGT2, GOT2, GPAT3, GRAMD2B, GTF3C6, HADHA, HAT1, HILPDA, HIP1, HMBS, HMCES, HNRNPA1P21,
HNRNPA1P34, HPSE, ICOS, IL12RB2, IL18R1, IL1R1, IL1R2, IL1RN, IL23A, IL2RA, IL33R, ISOC1, JAKMIP1, JPT1, KCNN4, LAPTM4B, LAYN, LCN10, LMCD1, LRG1, LTA, MAGEH1, MARCHF3, MCCC2, MDH1,
MED20, MGST2, MPP1, MRPL13, MRPL14, MRPS33, MYL6, MYL6B, MYO16, MYO5C, MZB1, NCAM1, NDUFAB1, NDUFAF1, NFKBID, NINJ1, NIPAL4, NME1, NPTN, NSF, NSFL1C, NUDT5, NUP37, OAS1, OTUD5,
PARK7, PCCB, PCLAF, PCNA, PDHB, PHB1, PHF19, PHKA1, PIM2, PMVK, POLR3K, POP4, PPM1J, PRDX3, PRELID2, PRKAB1, PRKAR1B, PSEN2, PSMA2, PSMA4, PSMA5, PSMA6, PSMB1, PSMB8, PSMC2,
PSMD14, PSMG1, PTTG1, RAB33A, RANBP1, RASAL1, RASGRF2, RBBP7, RBBP8, RBX1, REL, RHOC, RP11-140L24.4, RP11-178L8.4, RP11-234B24.6, RP11-465B22.3, RPL26L1, RTCB, SDHA, SEC14L1, SEC14L6, SEC23B, SECTM1, SERPINE2, SGO1,
SH3RF2, SLC16A1, SLC25A19, SLC29A1, SLC43A3, SLCO4A1, SMS, SMYD3, SNRNP25, SNRPE, SNX10, SOX4, SRA1, SRP54, STAC, STAP2, STMN1, SYNGR2, TAGLN3, TBC1D8, TCEAL8, TEX11, TIMM13, TIMM23, TK1,
TMEM106C, TMPRSS6, TNFRSF13B, TNFRSF18, TNFRSF4, TNFRSF8, TNFRSF9, TNIP3, TPMT, TRAF3, TRAP1, TRIM16, TRIP13, TUBG1, TXN, TXNDC17, TYMP, UCK2, VASH2, VCP, VWCE, XIRP1, YWHAH, ZBTB32, ZWINT

Study: GSE128822
